Organism: Homo sapiens
Source: Harmonizome dataset NIBR DRUG-seq U2OS MoA Box Gene Expression Profiles
Set type: drug perturbation
Association: gene-drug perturbation associations by differential expression of gene following drug perturbation
Measurement: gene expression by RNA-seq

Increased expression (2):
RPL34 TRIM16

Set: AC-99-ZN13_1uM
Dose=1uM, Ethoxzolamide, CA2 inhibitor;CA4 inhibitor;CA1 inhibitor;CA7 inhibitor targeting CA1, CA3, CA4, CA5A, CA7, CA8, CA11, CA5B, CA10 (Novartis, 3295)
Link: https://pubchem.ncbi.nlm.nih.gov/compound/3295
